# GDC-0980

Organism: Homo sapiens
Source: Enrichr library LINCS L1000 Chem Pert Consensus Sigs
Set type: genes differentially expressed after treatment with a drug or compound
Resource: https://maayanlab.cloud/sigcom-lincs/#/Download

Up-regulated or higher (243):
ABCA1, ABCA8, ABCG1, ACTA2, ADGRF5, ADGRG6, ADIRF, AGR2, AHNAK, AHR, AKAP9, AKR7A2, ALCAM, ALDH1L1, ALDH5A1, AMIGO2, AMOTL2, ANXA1, ANXA4, APOD, ARG1, ARHGDIB, ARID5B, ARMCX1, ASPN,
ATP5MC2, ATP9A, BCAM, BEX3, C2CD5, CALCOCO1, CAMK2N1, CAMLG, CBLB, CCN2, CCNG1, CCNG2, CD55, CDIPT, CDK14, CDK19, CDKN1B, CEACAM6, CEP57, CHN2, CIRBP, CLDN3, CLDN4, CLEC2B, CREBL2,
CRISP3, CST1, CST7, CTDSP1, CTSK, DAAM1, DEPP1, DEPTOR, DHRS3, DOCK9, DPYSL3, DUSP4, DUSP6, EEF2, EFNA1, EIF2D, EIF2S3, EIF3E, EIF3F, EIF3L, EIF4B, ELF3, ENPP1, EPS8, ERBB2,
ERBB3, ESR1, EXPH5, F2R, FAM8A1, FAXDC2, FNBP1, FOXN3, FOXO4, FRAT1, FSTL1, FXR1, FXYD3, FYCO1, GALC, GALNT6, GCC2, GOLGA8H, GPR137B, GPX4, GSN, HAUS4, HBP1, HECA, HIGD2A,
HMGA2, HNMT, HNRNPA1, HSD17B11, HSD17B2, IFI27, IFITM1, IFITM2, IGBP1, IGF1R, IMPDH2, IRS1, IRS2, ITGB5, JAM3, JMJD1C, KCNN4, KLHDC2, KLHL24, KRT23, LETMD1, LIMS1, LMO2, LRP10, LTA4H,
LTBP2, LXN, MACF1, MANSC1, MARCKS, MARCKSL1, MARF1, MBNL2, MGLL, MGP, MINDY1, MLPH, MMP7, MOAP1, MTUS1, MYC, MYOF, NAP1L1, NAV2, NBR1, NCOA2, NEDD9, NET1, NKG7, NOP53,
NPDC1, NPIPA1, NT5E, OBSL1, OPN3, ORAI3, OXA1L, OXTR, PABPC3, PAPSS2, PBX1, PCMTD2, PDCD4, PDGFD, PGLS, PIK3IP1, PKP4, PLAT, PLEKHA5, PLSCR4, PNRC1, PPP2R5C, PRSS23, PSIP1, PTCH1,
RAB40B, RABGAP1, RAPGEF2, RAPGEF5, RASGRP1, RBMX, RELN, RFTN1, RGCC, RGS10, RGS5, RIN2, RNASET2, RPL14, RPL36, RPS6KA2, RSL1D1, SCGB2A1, SCGB2A2, SCUBE2, SEMA3C, SERINC1, SH3BGRL, SH3BP4, SLC25A6,
SLC2A10, SLC35E2B, SLC38A2, SMAD3, SORL1, SOS2, SOX4, SOX9, SPP1, SPRED2, SPRY1, SPRY2, SSPN, ST6GALNAC2, SWAP70, SYF2, TACSTD2, TFPI2, TGIF1, THBS2, TIMP3, TIPARP, TM9SF3, TMC5, TMEM204,
TNFSF10, TNS3, TRIM8, TUBA1A, TXNIP, UBXN1, UXT, VAT1, VPS13C, VPS51, WDR45, WDTC1, WEE1, ZC3H4, ZFP36L2, ZKSCAN1, ZNF217, ZNF277

Down-regulated or lower (241):
CMC2, CHCHD3, HSPB8, BIRC5, BLVRB, MICALL1, PGC, FABP5, AK1, GCLM, GAL, CDC25A, NUP58, S100A10, SELENOT, CBR1, SNX11, TIPIN, LMO4, NDUFA6, CTSC, LSM1, LRRC59, PEA15, MLLT11,
SCD, KRT13, EZH2, AGT, PNP, IDH3A, EBP, AKR1B10, CH25H, TUBB2A, UQCRFS1, GABPB1, FEN1, TUBA4A, HBEGF, HIGD1A, BTG3, PCOLCE2, PELO, SLC35B1, RUBCNL, PSMC3IP, TK1, MYBL2, CENPU,
PSMD3, PDSS1, HSPA1A, MAGEA3, CACYBP, IFI30, NQO1, RRM2, P3H2, TDO2, P4HA2, CALML4, UBE2V2, ABHD3, KRT6A, TXNDC9, RAE1, PIR, DDX39A, PSAT1, MALL, CA2, TYMS, PSMD14, LCP1,
ACOT7, HSPA9, DDIT4, TUBG1, MCM10, CSRP2, UFD1, RANBP1, TLR4, SNRPA1, PSMD2, UCHL3, ALDOC, RAD23B, ADI1, ATP1B3, MRPL12, CYB5A, S100A2, GINS2, NAMPT, HSPA4L, MSMO1, ITGAE, PEX3,
DTL, RFC4, ARPC5L, PSMD1, MS4A6A, IDI1, HSP90AA1, PSMB3, UBE2S, ADM, SCARB1, VBP1, CRYAB, SAR1B, S100A9, ASNS, CKB, TIGAR, HMOX1, AMD1, HSPE1, ODC1, PITX1, INSIG1, SERPINH1,
GNAI1, STIP1, PTP4A1, HSPA5, GRWD1, FKBP14, KPNA2, SRSF7, ADA, SDF2L1, GBP1, FOSL1, ARG2, DNAJA1, SLC2A5, POP4, NAT1, JPT1, SLC7A5, GTF2A2, NME1, PTRH2, EIF2S2, SCRG1, ANPEP,
CENPX, MALT1, PKM, DHCR24, UCHL1, TFRC, MRPL42, KRT10, PRKCB, PSMA4, PYCR1, SCO2, POLE2, AKR1C2, EMP3, ME1, TMX2, NOP56, MAGEA12, HSPD1, CTPS1, TCL1A, CHST2, PHGDH, HSPH1,
PSMD12, DNAJC7, IFRD1, CXCL13, CEBPG, KCTD5, SAMSN1, PGAM1, AIM2, PNO1, HSPA14, SFN, G6PD, CYCS, COTL1, CKS2, HMGCS1, CSTA, G0S2, CCDC86, SRPRB, COPS3, SPATS2L, PTS, SIRT3,
JMJD6, CDC6, KRT16, LTF, HSPB1, KCNK3, RAB5IF, SLC3A2, CYP1B1, XPOT, GLIPR1, GLRX2, MAGEA6, SNRPB, HSPA6, KRT5, SLN, SLC31A1, DNTTIP2, ETF1, CDC20, MRPS7, SUB1, PRPF4, SMCO4,
GATAD2A, PSMD11, TIMM17A, EAF2, PLOD2, ATG101, BAG2, PCDH9, CKS1B, CHORDC1, POP5, PRPS1, AK4, ATP6V0B, DNAJB1, TYMP
